Organism: Homo sapiens
Source: Enrichr library LINCS L1000 Chem Pert Consensus Sigs
Set type: genes differentially expressed after treatment with a drug or compound
Resource: https://maayanlab.cloud/sigcom-lincs/#/Download

Up-regulated or higher (245):
ABCA8, ABCC4, ABCC5, ABTB2, ADCY1, ADGRG2, AGAP1, AGPAT5, AGR2, AHNAK2, ALCAM, ALDH8A1, AMIGO2, ANK2, ANKRD10, ANKRD36, AOC1, AREG, ARG2, ARHGAP29, ARHGEF10, ASPM, ATP2B4, AXL, BEX1,
BEX3, C7, CA12, CA2, CA9, CALCA, CBX6, CCL19, CD58, CD9, CDC42SE1, CDKN3, CEBPD, CENPE, CHAC1, CHGB, CHI3L1, CHI3L2, CHRNA3, CILP, CKAP2, CKM, CLEC7A, CLIP3, CNIH4,
CNPY3, COL16A1, COL1A2, COL9A3, COX17, CR2, CRLF1, CST1, CTSC, CTSD, CXCL14, CXCL9, CYB5R2, CYP4F3, DCLK1, DCPH1, DDB2, DEGS1, DENND2D, DGKA, DLC1, DMAC2L, DNAJA3, DOCK9, DPYSL2,
E2F8, EIF1AY, EPHA3, EPS8, ESYT1, EXT2, FKBP4, FLNC, FLRT3, FN1, FOXD1, FRYL, FXYD2, GADD45A, GAP43, GCH1, GMFB, GOLIM4, GPSM2, GSTM3, GULP1, HEATR1, HLA-DMA, HLA-DPB1, HLA-DQB1,
HNRNPH1, HOXC6, HTRA1, IGF1R, IGFBP5, IPO13, IPO5, ITGA3, ITPR3, KCTD12, KCTD9, KIF14, KIF23, KLF5, L1CAM, LAMP5, LEF1, LMO3, LPAR1, LPAR2, LRP4, LRP8, LUM, MAFB, MAST2,
MATN2, MDFIC, MELK, MFHAS1, MGP, MICAL1, MICALL2, MINDY1, MNAT1, MORC4, MPC2, MS4A6A, MSRB1, MT1M, MYBL1, MYL2, NBPF10, NDRG1, NELL2, NNMT, NOTCH1, NOTCH2, NPIPA1, NVL, OGT,
OLFM1, OPHN1, OSBPL3, PALLD, PAM, PAN2, PAPSS2, PCSK2, PDE4DIP, PDIA4, PDIA5, PIK3CA, PLA2G2A, PLTP, PLXNB2, PNMA2, PPFIBP1, PPP1R1A, PPP3CA, PSD3, PTK2B, PTPRN2, RAP1GAP2, RBM34, RBM6,
RBP1, RETREG1, RGS17, RGS2, RPS27L, RPS4Y1, RSL24D1, S100A2, SAFB2, SCD5, SCG2, SDC2, SELENOW, SERPINA5, SERPINF1, SGCB, SH3BGRL3, SHROOM2, SLC12A2, SLC1A4, SLC25A37, SLC30A1, SLC35G2, SLC38A1, SLC39A14,
SLC3A1, SLCO3A1, SORL1, SPRY2, SPTLC2, SSBP2, ST18, STEAP3, STX1A, STXBP1, SYBU, SYNE2, SYNJ2, SYNM, SYT1, TCTA, TENT5A, TENT5C, TEX30, THBS2, THBS4, THSD7A, TIPRL, TMEM176A, TMEM176B,
TMEM260, TNC, TNFRSF10B, TNNT1, TOX3, TPM2, TRAPPC6A, TSC22D1, TSPAN1, TSPAN13, TTN, TUBB2B, UGCG, UGDH, VCAM1, VPS13C, WDR26, WSB1, XPO7, ZBTB20

Down-regulated or lower (246):
TCN1, THY1, VWF, KRT19, ANO1, RCAN1, FTO, GREB1, SPATS2L, AKR1B10, PALMD, ANPEP, RGCC, PLK2, ETFB, CEACAM7, GPD1L, SNAP25, DDX10, CXCL5, MT2A, ERBB4, MSLN, ATP11B, PDE8B,
S100A8, IL1RN, IMPDH2, ADM, NKG7, S100A7, SP140L, ARL8B, APBB2, PDE4A, SRC, HOXA11, PDZK1IP1, AGTR1, ANXA11, RSU1, FKBP1A, MYH10, AFP, SLC2A10, ST3GAL5, NEDD9, OXA1L, COQ2, EDNRB,
MT1HL1, IFI44, ATP5F1A, KAZN, MCAM, APOB, TPM4, IFIT1, EMCN, SULT1A1, FUCA1, PON2, CD36, RFC2, CAST, DKK1, SOX17, HEY1, MAMLD1, HLA-DQA1, DEPP1, OSBPL1A, ACP5, E2F2, WBP1L,
STIMATE, EPHX1, ALOX5AP, CLDN3, BAG3, GALNT1, ARAP2, IFITM3, TNFSF10, QPRT, SLC25A46, BBOX1, PLAC8, MSX1, PFN1, RSL1D1, TXNL1, MAGED1, AKAP12, DNMBP, PI3, ESR1, MMRN1, CASP7, KRT13,
GALNT3, ZFP36L2, PPARG, CFLAR, MX1, MYOF, CYBRD1, PRL, KRT14, CAPZB, CX3CL1, EGFL6, TBC1D31, ATXN1, COPS7A, CUTA, MCOLN1, GZMB, SIRT3, SERPINB9, COL15A1, SCGB2A2, BASP1, PCNA, GLA,
SPON1, TMEM35A, GJA1, TDO2, CEACAM6, SMARCD2, IFI44L, LMO2, EDEM1, PTGS2, F2R, TM4SF1, PDGFD, PBX1, CNN1, GNLY, ISG15, MSRB2, SLC6A14, THAP11, CRABP1, TYRP1, SPRR3, MUC16, TFF1,
LAPTM4B, LTF, JPT2, CD59, TIE1, CDH5, KRT7, CLIC3, SNRPB, LASP1, ALDH1A1, ITGB1BP1, RTL8C, GBP1, IFITM1, CPA3, CDH1, FKBP14, LAMA3, DRC9, PSMB4, MARCKS, PODXL, KRT23, SRGN,
PSMD4, PDLIM1, IL10RB, OLFM4, QRSL1, PSMD3, ATP5MC3, ROCK2, KRT18, CD200, CYP4B1, ZSCAN31, SLC25A12, TMEM255A, PSMB2, GRIA2, HOXA10, RAPGEF2, CBR3, APEX1, SCGB1D2, LCN2, HHEX, LDB2, AADAC,
GPR171, UBE2E3, SLC16A6, GABRP, GPX1, ALDH1A2, NMI, AR, SOWAHC, ANXA2, TES, MEIS1, SERPINB2, PSMB5, TLK2, SNCAIP, TUBD1, BAMBI, OXTR, KLF11, ADGRL4, S100A9, STXBP6, IFITM2, CD93,
CRABP2, RNF167, RRP12, CDS2, GNA11, OAS2, HNMT, VEGFD, HLA-B, NMT2, IFIH1, USP18, TACSTD2, GASK1B, GM2A, S100A12, NAB1, IGFBP2, PIP, FCN1, SIK1

Gene set: Isosorbide-Dinitrate
